Set: Flumatinib (mesylate)_NCI-H2030
Species: Homo sapiens
Database: Harmonizome dataset Tahoe Therapeutics Tahoe 100M Perturbation Atlas
Description: Flumatinib (mesylate) perturbation in NCI-H2030 cell line (Tahoe Therapeutics)
Set type: drug perturbation
Association: gene-drug perturbation associations by differential expression of gene following drug perturbation
Measurement: gene expression by RNA-seq

Increased expression (100):
- HSP90B1 (heat shock protein 90 beta family member 1)
- HSP90AA1 (heat shock protein 90 alpha family class A member 1)
- HSP90AB1 (heat shock protein 90 alpha family class B member 1)
- TPM3 (tropomyosin 3)
- VIM (vimentin)
- ERO1A (endoplasmic reticulum oxidoreductase 1 alpha)
- MYH9 (myosin heavy chain 9)
- APP (amyloid beta precursor protein)
- PLOD2 (procollagen-lysine,2-oxoglutarate 5-dioxygenase 2)
- TPD52 (tumor protein D52)
- HSPA5 (heat shock protein family A (Hsp70) member 5)
- NPM1 (nucleophosmin 1)
- PDIA6 (protein disulfide isomerase family A member 6)
- FMNL2 (formin like 2)
- LPP (LIM domain containing preferred translocation partner in lipoma)
- PTMA (prothymosin alpha)
- MLLT10 (MLLT10 histone lysine methyltransferase DOT1L cofactor)
- TRIO (trio Rho guanine nucleotide exchange factor)
- SPTBN1 (spectrin beta, non-erythrocytic 1)
- KIF5B (kinesin family member 5B)
- RPS4Y1 (ribosomal protein S4 Y-linked 1)
- YWHAZ (tyrosine 3-monooxygenase/tryptophan 5-monooxygenase activation protein zeta)
- HNRNPA1 (heterogeneous nuclear ribonucleoprotein A1)
- PPP3CA (protein phosphatase 3 catalytic subunit alpha)
- CRIM1 (cysteine rich transmembrane BMP regulator 1)
- KTN1 (kinectin 1)
- DYNC1H1 (dynein cytoplasmic 1 heavy chain 1)
- EEF2 (eukaryotic translation elongation factor 2)
- RPL3 (ribosomal protein L3)
- PPP1R15A (protein phosphatase 1 regulatory subunit 15A)
- MACF1 (microtubule actin crosslinking factor 1)
- SLC2A3 (solute carrier family 2 member 3)
- KDM3A (lysine demethylase 3A)
- CALR (calreticulin)
- AKAP13 (A-kinase anchoring protein 13)
- HNRNPU (heterogeneous nuclear ribonucleoprotein U)
- NUP58 (nucleoporin 58)
- ELL2 (elongation factor for RNA polymerase II 2)
- RTN4 (reticulon 4)
- ERRFI1 (ERBB receptor feedback inhibitor 1)
- FNBP1L (formin binding protein 1 like)
- CALM2 (calmodulin 2)
- PFDN2 (prefoldin subunit 2)
- PKM (pyruvate kinase M1/2)
- NAP1L1 (nucleosome assembly protein 1 like 1)
- ITGB1 (integrin subunit beta 1)
- HYOU1 (hypoxia up-regulated 1)
- HSPA8 (heat shock protein family A (Hsp70) member 8)
- PDIA3 (protein disulfide isomerase family A member 3)
- SCD (stearoyl-CoA desaturase)
- TOP2A (DNA topoisomerase II alpha)
- PLS3 (plastin 3)
- HDGF (heparin binding growth factor)
- HNRNPA2B1 (heterogeneous nuclear ribonucleoprotein A2/B1)
- UBR5 (ubiquitin protein ligase E3 component n-recognin 5)
- HNRNPR (heterogeneous nuclear ribonucleoprotein R)
- UGCG (UDP-glucose ceramide glucosyltransferase)
- ANKRD11 (ankyrin repeat domain 11)
- PAWR (pro-apoptotic WT1 regulator)
- PUM1 (pumilio RNA binding family member 1)
- RPL4 (ribosomal protein L4)
- ANXA1 (annexin A1)
- MATR3 (matrin 3)
- ENO1 (enolase 1)
- DHX15 (DEAH-box helicase 15)
- GPRC5A (G protein-coupled receptor class C group 5 member A)
- RNF145 (ring finger protein 145)
- CCT5 (chaperonin containing TCP1 subunit 5)
- ECT2 (epithelial cell transforming 2)
- EIF4A1 (eukaryotic translation initiation factor 4A1)
- CYRIB (CYFIP related Rac1 interactor B)
- CHN1 (chimerin 1)
- IQGAP1 (IQ motif containing GTPase activating protein 1)
- SYNCRIP (synaptotagmin binding cytoplasmic RNA interacting protein)
- WDR43 (WD repeat domain 43)
- ASPH (aspartate beta-hydroxylase)
- NCEH1 (neutral cholesterol ester hydrolase 1)
- SEPTIN7 (septin 7)
- TPI1 (triosephosphate isomerase 1)
- FLNB (filamin B)
- YME1L1 (YME1 like 1 ATPase)
- USP3 (ubiquitin specific peptidase 3)
- UBASH3B (ubiquitin associated and SH3 domain containing B)
- RBM39 (RNA binding motif protein 39)
- CANX (calnexin)
- RERE (arginine-glutamic acid dipeptide repeats)
- NCKAP1 (NCK associated protein 1)
- PPP2R2A (protein phosphatase 2 regulatory subunit Balpha)
- ANXA5 (annexin A5)
- PRPF8 (pre-mRNA processing factor 8)
- SET (SET nuclear proto-oncogene)
- RRM2 (ribonucleotide reductase regulatory subunit M2)
- CTNNA1 (catenin alpha 1)
- HNRNPH3 (heterogeneous nuclear ribonucleoprotein H3)
- DNAJC5 (DnaJ heat shock protein family (Hsp40) member C5)
- TBL1XR1 (TBL1X/Y related 1)
- LANCL1 (LanC like glutathione S-transferase 1)
- GNAI1 (G protein subunit alpha i1)
- CSDE1 (cold shock domain containing E1)
- NQO1 (NAD(P)H quinone dehydrogenase 1)

Decreased expression (100):
GAPDH ROBO2 MT2A FTH1 FTL PDE4D TM4SF1 TFPI2 EGR1 IER3 TXNRD1 GRAMD1B RPL35A BICC1 OSMR WWOX VPS13B TMSB10 THSD4 BIRC3 GLIS3 CYP1B1 IGF2 RPLP1 NNMT
IMMP2L RPS24 AGO2 RAB7A POLR2A RPS15 RPS21 POTEF NRG1 TFPI ALCAM EIF1 PITPNC1 NABP1 ANKHD1 SHANK2 RPS19 RPL11 SEMA3A TPT1 CXCL8 MTHFD2L MAP1LC3B EFNA5 RPL28
NIPBL RPS6 USP34 NCOA7 FHIT GCNT2 NAV3 RPS8 EIF4G3 ITGA2 TRAPPC9 MCL1 RPS16 PPDPF MT1X TTC28 ITFG1 HMGB1 NTN4 RPL31 AGO3 ATP5F1B ANKRD12 RPL8 RPL34
EDIL3 METTL15 AK1 PPP1R10 HLA-B RPL38 TASOR2 LRMDA ASH1L TBCK CXCL2 RUNX1 KYNU FOSL1 RPS23 ATM PATJ RAD51B RB1CC1 ZNF804A SVIL PFN1 CDK12 RPS5 SEC23IP
